Gene list: CPC007 PC3 24H-BRD-K39345836-10.0
Species: Homo sapiens
Database: Enrichr library LINCS L1000 Chem Pert
Set type: genes differentially expressed after treatment with a drug or compound
Resource: https://clue.io/

Up-regulated or higher (65):
- ACAA2 (acetyl-CoA acyltransferase 2)
- ADCY2 (adenylate cyclase 2)
- ADH5 (alcohol dehydrogenase 5 (class III), chi polypeptide)
- AK5 (adenylate kinase 5)
- AKT1 (AKT serine/threonine kinase 1)
- ALDOB (aldolase, fructose-bisphosphate B)
- ANKRD12 (ankyrin repeat domain 12)
- AP1S1 (adaptor related protein complex 1 subunit sigma 1)
- ASMTL-AS1 (ASMTL antisense RNA 1)
- AURKAIP1 (aurora kinase A interacting protein 1)
- BCAT2 (branched chain amino acid transaminase 2)
- BRCA2 (BRCA2 DNA repair associated)
- BTD (biotinidase)
- CASP1 (caspase 1)
- CCNF (cyclin F)
- CD81 (CD81 molecule)
- CDHR1 (cadherin related family member 1)
- CDKN2D (cyclin dependent kinase inhibitor 2D)
- CEP104 (centrosomal protein 104)
- CEP290 (centrosomal protein 290)
- CGGBP1 (CGG triplet repeat binding protein 1)
- CIB2 (calcium and integrin binding family member 2)
- CLN3 (CLN3 lysosomal/endosomal transmembrane protein, battenin)
- CYP3A43 (cytochrome P450 family 3 subfamily A member 43)
- DCUN1D4 (defective in cullin neddylation 1 domain containing 4)
- DDX49 (DEAD-box helicase 49)
- DMP1 (dentin matrix acidic phosphoprotein 1)
- DTL (denticleless E3 ubiquitin protein ligase adapter)
- DYSF (dysferlin)
- EHD1 (EH domain containing 1)
- ELF5 (E74 like ETS transcription factor 5)
- EP300 (EP300 lysine acetyltransferase)
- ERAP1 (endoplasmic reticulum aminopeptidase 1)
- ERG28 (ergosterol biosynthesis 28 homolog)
- ERGIC3 (ERGIC and golgi 3)
- ERLIN1 (ER lipid raft associated 1)
- FN1 (fibronectin 1)
- GCAT (glycine C-acetyltransferase)
- HEBP1 (heme binding protein 1)
- HLTF (helicase like transcription factor)
- HOMER2 (homer scaffold protein 2)
- LYRM1 (LYR motif containing 1)
- NGRN (neugrin, neurite outgrowth associated)
- NOSIP (nitric oxide synthase interacting protein)
- NQO2 (N-ribosyldihydronicotinamide:quinone dehydrogenase 2)
- NRP2 (neuropilin 2)
- PCCB (propionyl-CoA carboxylase subunit beta)
- PHKB (phosphorylase kinase regulatory subunit beta)
- PMM2 (phosphomannomutase 2)
- POLD4 (DNA polymerase delta 4, accessory subunit)
- PPP1R12B (protein phosphatase 1 regulatory subunit 12B)
- PROS1 (protein S)
- PTK2B (protein tyrosine kinase 2 beta)
- SMC1A (structural maintenance of chromosomes 1A)
- SMNDC1 (survival motor neuron domain containing 1)
- SYNGR3 (synaptogyrin 3)
- TALDO1 (transaldolase 1)
- TBC1D31 (TBC1 domain family member 31)
- TFDP1 (transcription factor Dp-1)
- VIPAS39 (VPS33B interacting protein, apical-basolateral polarity regulator, spe-39 homolog)
- WDR26 (WD repeat domain 26)
- XK (X-linked Kx blood group antigen, Kell and VPS13A binding protein)
- ZNF79 (zinc finger protein 79)
- ZNHIT2 (zinc finger HIT-type containing 2)
- ZNHIT6 (zinc finger HIT-type containing 6)

Down-regulated or lower (68):
- FOXG1 (forkhead box G1)
- KCND3 (potassium voltage-gated channel subfamily D member 3)
- DNAJB4 (DnaJ heat shock protein family (Hsp40) member B4)
- TRIM2 (tripartite motif containing 2)
- NRP1 (neuropilin 1)
- ATP6V0E1 (ATPase H+ transporting V0 subunit e1)
- DIMT1 (DIM1 rRNA methyltransferase and ribosome maturation factor)
- LSR (lipolysis stimulated lipoprotein receptor)
- DUSP3 (dual specificity phosphatase 3)
- AFF1 (ALF transcription elongation factor 1)
- ZWILCH (zwilch kinetochore protein)
- DDAH1 (dimethylarginine dimethylaminohydrolase 1)
- ADAMTS7 (ADAM metallopeptidase with thrombospondin type 1 motif 7)
- LOX (lysyl oxidase)
- IGF2R (insulin like growth factor 2 receptor)
- GTF2IRD1 (GTF2I repeat domain containing 1)
- CALM1 (calmodulin 1)
- NPR2 (natriuretic peptide receptor 2)
- DDX3X (DEAD-box helicase 3 X-linked)
- COX7B (cytochrome c oxidase subunit 7B)
- CTSD (cathepsin D)
- SPAG7 (sperm associated antigen 7)
- MYL9 (myosin light chain 9)
- QTGAL (queuosine-tRNA galactosyltransferase)
- MIIP (migration and invasion inhibitory protein)
- PPP2R5D (protein phosphatase 2 regulatory subunit B'delta)
- FBLN2 (fibulin 2)
- AMACR (alpha-methylacyl-CoA racemase)
- HOXD10 (homeobox D10)
- COX7A2 (cytochrome c oxidase subunit 7A2)
- AURKA (aurora kinase A)
- AK2 (adenylate kinase 2)
- LLPH (LLP homolog, long-term synaptic facilitation factor)
- IFI44L (interferon induced protein 44 like)
- ASF1B (anti-silencing function 1B histone chaperone)
- SLC25A4 (solute carrier family 25 member 4)
- MARS1 (methionyl-tRNA synthetase 1)
- PLS1 (plastin 1)
- CES3 (carboxylesterase 3)
- TRAPPC6A (trafficking protein particle complex subunit 6A)
- IGFBP1 (insulin like growth factor binding protein 1)
- CASP10 (caspase 10)
- OR7A5 (olfactory receptor family 7 subfamily A member 5)
- ALDH9A1 (aldehyde dehydrogenase 9 family member A1)
- CALU (calumenin)
- KCNN4 (potassium calcium-activated channel subfamily N member 4)
- ARHGAP33 (Rho GTPase activating protein 33)
- DPT (dermatopontin)
- HBB (hemoglobin subunit beta)
- TOX4 (TOX high mobility group box family member 4)
- IGFBP2 (insulin like growth factor binding protein 2)
- BHLHE40 (basic helix-loop-helix family member e40)
- CUL9 (cullin 9)
- CCDC144A (coiled-coil domain containing 144A)
- NAV2 (neuron navigator 2)
- CLEC1B (C-type lectin domain family 1 member B)
- AMHR2 (anti-Mullerian hormone receptor type 2)
- UTP25 (UTP25 small subunit processome component)
- HTR2C (5-hydroxytryptamine receptor 2C)
- FERMT2 (FERM domain containing kindlin 2)
- HAX1 (HCLS1 associated protein X-1)
- HDAC6 (histone deacetylase 6)
- ARHGAP35 (Rho GTPase activating protein 35)
- GPR161 (G protein-coupled receptor 161)
- CALHM2 (calcium homeostasis modulator family member 2)
- RECK (reversion inducing cysteine rich protein with kazal motifs)
- FXYD6 (FXYD domain containing ion transport regulator 6)
- MAPKAPK2 (MAPK activated protein kinase 2)
